RBP3
Homo sapiens, Enrichr library LINCS L1000 CRISPR KO Consensus Sigs

Set type: genes differentially expressed after knockdown, knockout, mutation or overexpression of the named gene
Resource: https://maayanlab.cloud/sigcom-lincs/#/Download

Up-regulated or higher (249):
SERPINB3, PGBD5, GABRE, CADM1, FNDC3B, ABLIM1, MGLL, NEFM, RHCG, P3H2, SLC2A1, S100A8, MBOAT2, KLF7, ZBED2, KLK13, C1QB, ID1, PLK1, KLK11, LITAF, RGCC, SLC2A10, CFB, SLC4A1,
SLPI, CLDN10, MAB21L1, KRT6B, ECHDC1, PVALB, CDA, GATM, STAT6, SERPINB4, FZD5, EZR, GSTP1, EPB41L1, C1QA, DNAJA3, TNFSF10, CAV2, PHLDA1, AMOTL2, CLU, MMP2, SLC6A3, EIF5A, EXT1,
CA2, IVNS1ABP, KCNJ15, KLK10, FGFR3, CD151, TRIM29, SCEL, VCAN, CNN2, AOPEP, KRT18, CSRP2, LYPD1, TF, MCOLN1, JPT1, RBP1, STIP1, F3, INHBB, CDC42, CASP2, GPR37, CTSA,
LPL, PMM2, SELENOP, GAREM1, FCN3, IGFBP2, ACD, PLK2, SPRR1B, LAMB3, EGLN3, SERPINB5, SCNN1A, ESRRG, S100A11, PDZK1IP1, ACTB, EPS8L2, ST6GAL1, SLC6A14, SDC2, ASS1, ADGRL2, HYAL1, MRC2,
COXFA4L2, LAMA5, COL9A3, C3, DHRS9, RND3, OXA1L, KAZN, S100A9, SEMA3F, MAGEA3, POR, KLK8, SLC25A37, KRT8, PEG10, PFKFB3, STX16, ADAMTS5, UCP2, SPRR3, MCL1, OLR1, NHERF1, ADM,
UBXN7, TMCC2, PRDX2, AQP3, SLC34A2, SIK1, CPD, CRABP2, CYP4B1, VSNL1, BCAM, ADAM10, PTHLH, AGT, PPL, OLFML3, UNG, RARRES2, AZU1, CARMIL1, RNASET2, LIMCH1, STOM, HBB, TUBA4A,
AHSP, ANXA3, FLRT3, CRYAB, IGSF3, DOCK9, YWHAE, LAMP3, SNAP25, TNFRSF21, FOLR1, ADA2, GSTT1, MT1X, HACD2, PIM1, PLLP, TFRC, HOXB2, SOWAHC, KLHDC8A, CEBPA, ISG15, KRT7, SGCE,
DEFB1, PDHA1, SDC1, RBMS1, MEIS1, HNRNPA0, CDH2, PXDN, CP, CITED2, S100A12, MX1, ZNF185, PLBD1, XPO7, ANOS1, PDGFD, AQP1, BHMT2, KCNK3, BBOX1, ARNT2, KLF6, TUBB2A, RREB1,
IFIT3, RPL10, WNK1, AKR1B10, AKR1C2, RB1, SPATS2L, NAB1, GPX3, EMX2, ACSL1, MX2, SELENBP1, IFI6, ACKR3, DHRS3, IFITM1, NES, UPP1, ALAS2, ORMDL2, ALOX5AP, MTUS1, MT1E, RAB11FIP1,
BMP2, IMPA2, SIRT3, PUF60, BSG, TFAP2C, CDH6, NPIPB3, NNMT, PDZD2, CYB5R2, TMPRSS11D, BICC1, SERPINB2, CFI, C4BPA, CTSG, VPS72, BST2, FGG, FGFBP1, HOMER3, INAVA, ORC1

Down-regulated or lower (244):
ACSL5 ADAMDEC1 ADH1B ADORA2B AGR2 AGTPBP1 ANXA4 AP1S2 APOD ARL6IP5 ARPP19 ATP8A1 BASP1 BBIP1 BCHE BCL2A1 BNIP3 BPHL BTBD1 CALML4 CAMLG CASP10 CCDC92 CCL19 CCL5
CCNE2 CCNG1 CD2 CD300A CD48 CD52 CD8A CD9 CDC7 CDKN2A CEP57 CGRRF1 CHP1 CKS2 CLDN3 CLEC2B CLGN CLN5 CMC2 COCH COL10A1 COL11A1 COL6A2 COL6A3 COMP
CPVL CRY1 CRYL1 CTBP2 CTNNAL1 CTSK CXCL13 CYCS CYP1B1 DEGS1 DES DPYSL2 DYRK4 E2F2 ECI2 EFHC2 EFHD2 EIF4E ELOVL5 ENC1 ENPP1 ENPP4 F12 FAM162A FAM169A
FAM216A FBXO28 FBXO5 FHL1 GAD1 GBE1 GCH1 GMPR GPR65 GSTM3 GSTO1 GYG1 GZMA GZMK HEXB HMGN4 HOXB13 HSF2 ICA1 IFT74 IL7 ING3 ITGB3BP ITM2A ITPR1
KLF2 KLHL41 KLHL9 KLK2 KLK3 LDOC1 LEF1 LGALS2 LGR5 LOXL1 LRRC15 LTB LTF LXN MAD2L1 MB MCTP1 MEF2C MICAL2 MLF1 MLPH MMP1 MMP12 MMP9 MMRN1
MOK MSMB MYB MYBPC1 MYH2 MYL2 MYO5A MYO6 MYOT NDUFB1 NEDD4 NELL2 NID2 NIPSNAP2 NR0B1 NR1D2 NR1H3 NRGN NRN1 NSL1 NT5E NUDT11 NVL OPN3 P4HA1
PAK1IP1 PARM1 PARP8 PCF11 PCP4 PCSK1N PDE10A PDE4DIP PDLIM3 PDP1 PIK3R1 PIR PLA1A PLA2G7 PLEKHF2 PLGRKT PLN PLXNC1 POLI PRKACB PRKAR2B PRKCA PRKCB PRR7 PRSS3
PRUNE2 PTP4A2 PTX3 QPCT RAB13 RABGAP1L RADX RAP2A RDH11 RGS10 RORA RPA3 RSL24D1 SAR1B SAT1 SAXO6 SCGB2A2 SCN3A SDHAF3 SERPINF1 SFRP4 SH3BGRL SIDT1 SIDT2 SLC25A46
SLC44A4 SORBS2 SORD SPA17 SPINK2 SRC SRGN SRPX STEAP1 STK10 SVIL SYNE1 TCEAL2 TDP2 TFF1 TGFB1I1 THAP12 TIPRL TMEM106B TMEM14B TMEM158 TMEM268 TMEM38B TOGARAM1 TRPV2
TSPAN7 TSPAN8 TSPYL5 TUBA1A TVP23B UAP1 UBL3 UGT2B17 USP13 VIM VPS13A WASHC3 WWOX XPNPEP1 YEATS4 ZBTB18 ZCCHC10 ZFAND1 ZNF184
